Organism: Homo sapiens
Source: BioGRID ORCS
Library: CRISPRn Minipool (Murphy, 2017) (CRISPRn, knockout, Cas9)
Format: Pool, phenotype screen
Genes scored: 1120
Analysis: DESeq2
Hit criterion: Score.1 (Log2) > 1.0
Study: Goodwin JM (2017), PMID 28877469

Hits (66):
- ATG9A (autophagy related 9A): Log2 4.48
- ATG16L1 (autophagy related 16 like 1): Log2 4.07
- ATG5 (autophagy related 5): Log2 2.92
- RB1CC1 (RB1 inducible coiled-coil 1): Log2 3.9
- ATG7 (autophagy related 7): Log2 3.73
- ATG3 (autophagy related 3): Log2 3.17
- WIPI2 (WD repeat domain, phosphoinositide interacting 2): Log2 2.91
- TMEM41B (transmembrane protein 41B): Log2 2.5
- KEAP1 (kelch like ECH associated protein 1): Log2 2.33
- TSC2 (TSC complex subunit 2): Log2 2.29
- ATG10 (autophagy related 10): Log2 2.04
- VPS18 (VPS18 core subunit of CORVET and HOPS complexes): Log2 1.91
- TSC1 (TSC complex subunit 1): Log2 1.84
- ATG14 (autophagy related 14): Log2 1.81
- TAF3 (TATA-box binding protein associated factor 3): Log2 1.78
- HDAC3 (histone deacetylase 3): Log2 1.76
- PIK3C3 (phosphatidylinositol 3-kinase catalytic subunit type 3): Log2 1.76
- TBK1 (TANK binding kinase 1): Log2 1.75
- BECN1 (beclin 1): Log2 1.68
- RAB1A (RAB1A, member RAS oncogene family): Log2 1.66
- RBBP4 (RB binding protein 4, chromatin remodeling factor): Log2 1.66
- CUL2 (cullin 2): Log2 1.65
- ATG12 (autophagy related 12): Log2 1.6
- YEATS4 (YEATS domain containing 4): Log2 1.59
- GABARAP (GABA type A receptor-associated protein): Log2 1.57
- TAF6 (TATA-box binding protein associated factor 6): Log2 1.56
- NCOA4 (nuclear receptor coactivator 4): Log2 1.53
- PGK1 (phosphoglycerate kinase 1): Log2 1.31
- AP4E1 (adaptor related protein complex 4 subunit epsilon 1): Log2 1.51
- CUL3 (cullin 3): Log2 1.5
- BRD8 (bromodomain containing 8): Log2 1.48
- ATG4B (autophagy related 4B cysteine peptidase): Log2 1.46
- PIK3R4 (phosphoinositide-3-kinase regulatory subunit 4): Log2 1.46
- ZNF217 (zinc finger protein 217): Log2 1.46
- NPC1 (NPC intracellular cholesterol transporter 1): Log2 1.44
- DR1 (down-regulator of transcription 1): Log2 1.43
- GTF3A (general transcription factor IIIA): Log2 1.42
- NRBF2 (nuclear receptor binding factor 2): Log2 1.41
- TAF4 (TATA-box binding protein associated factor 4): Log2 1.39
- ZEB2 (zinc finger E-box binding homeobox 2): Log2 1.39
- AP4M1 (adaptor related protein complex 4 subunit mu 1): Log2 1.35
- ANKRD11 (ankyrin repeat domain 11): Log2 1.33
- RCOR1 (REST corepressor 1): Log2 1.32
- SLC39A14 (solute carrier family 39 member 14): Log2 1.32
- VPS39 (VPS39 subunit of HOPS complex): Log2 1.32
- AP4S1 (adaptor related protein complex 4 subunit sigma 1): Log2 1.32
- YEATS2 (YEATS domain containing 2): Log2 1.29
- PKM (pyruvate kinase M1/2): Log2 1.27
- VPS33A (VPS33A core subunit of CORVET and HOPS complexes): Log2 1.05
- EIF3H (eukaryotic translation initiation factor 3 subunit H): Log2 1.26
- MAP1LC3B2 (microtubule associated protein 1 light chain 3 beta 2): Log2 1.26
- MAP1LC3B (microtubule associated protein 1 light chain 3 beta): Log2 1.26
- ULK1 (unc-51 like autophagy activating kinase 1): Log2 1.18
- ZZZ3 (zinc finger ZZ-type containing 3): Log2 1.18
- TIPRL (TOR signaling pathway regulator): Log2 1.17
- ATG13 (autophagy related 13): Log2 1.16
- PUF60 (poly(U) binding splicing factor 60): Log2 1.14
- TRAPPC2L (trafficking protein particle complex subunit 2L): Log2 1.09
- MRGBP (MRG domain binding protein): Log2 1.09
- PCGF1 (polycomb group ring finger 1): Log2 1.09
- H2BC12 (H2B clustered histone 12): Log2 1.08
- ABCF1 (ATP binding cassette subfamily F member 1): Log2 1.07
- LSM11 (LSM11, U7 small nuclear RNA associated): Log2 1.06
- GABARAPL2 (GABA type A receptor associated protein like 2): Log2 1.05
- UHRF1 (ubiquitin like with PHD and ring finger domains 1): Log2 1.04
- ENO1 (enolase 1): Log2 1.01

Screen: Regulators of TAX1BP1 abundance in H4
targeted mini-pool screen for genes whose depletion results in increased TAX1BP1 levels as determined by GFP-tag and FACS sorting
Cells: H4 (Glioma Cell Line)
Setup: Timecourse, 7 Days
Phenotype: protein/peptide accumulation
